Set: doxorubicin homo sapiens gpl570 gse46493 chdir (part 2 of 2)
Species: Homo sapiens
Database: Enrichr library Drug Perturbations from GEO 2014
Study: GSE46493
Set type: genes differentially expressed after treatment with a drug or compound
Resource: http://www.ncbi.nlm.nih.gov/geo/

Up-regulated or higher, continued:
AMMECR1L COQ10A NRBF2 PHF5A RWDD2B RFESD TNXB NLN PCDH8 PSEN1 HBEGF RNASEH2C REM2 STAT2 HLA-C UNC13C POLR1E PDZD11 HAPLN3 SMARCA2 VASP ASMTL TMEM229B SOS1 GPX3
NDUFC1 RAB4A PLCXD2 PHLDA2 CREBRF MEIS3P1 DGKZ PPP2R3C IDH2 TSPAN9 KCTD11 ZNF667 UBQLN4 PRCC ITPR2 GREB1 CA2 APOBEC3B ATG12 BTBD19 RBX1 ECE2 RPAP3 LYPLA2 NDUFV1
SSTR3 WWP2 ZNF629 CALCR NEURL2 PARP14 CMTM6 PITPNM2 SKIC8 ATP6V0B SRCIN1 PPP1R3C TRIM52 CTDSPL B3GLCT ETF1 MYLIP SLC27A4 SOCS3 DNAJC21 CLEC11A ARHGAP45 SPHK1 HTATIP2 PVT1
PKIA WDR74 TBC1D2B FLJ43489 FRG1 H2-M10.4 BTBD10 COX8A CELSR2 GNL2 KYNU COX5B CCDC15 ABHD3 APTX OR2F1 LTB4R RBM8A AP1AR GGCX ELL2 POLR3F GNS LZTS1 C5orf34
TBC1D13 PBLD POLR1G CFAP184 RASAL2 USP11 ACHE MED21 NUDT5 IL27RA MGME1 ANKS1A IGF2R HIC2 CDC25A OFD1 NYNRIN NOAZFP PFKFB4 TMEM175 LGALS3 TCEAL7 SMPD2 MIA CCDC126
CSAG2 PGBD5 SUGCT RAD54L GOLGA5 PTPN1 TMPO-AS1 GOLGA8A SMAD5-AS1 STX17 CAPN7 IRF2BPL DDX28 C6orf89 SH3BP2 PLPP4 NAP1L4 KLHDC2 TTC39C DMAP1 RFX7 SLC45A4 NSUN6 SNX5 TUBB3
NUP54 SAP130 SLC2A8 OSTM1 LOC648661 NKD1 ARSK YES1 FEM1A TBK1 EXOSC10 SERPINA1 ZNF710 RUSC1-AS1 HACD1 ZNF230 PHF20L1 MNT CYBC1 RAB11FIP5 CHRNB2 HMGB1P17 ADI1 MAFG-AS1 PSTPIP2
SNAPC4 SLC39A8 FAM117A SHC4 TRIM26 COPS6 KLHL42 A730017C20RIK ZYG11B ACBD5 GORASP1 PCMTD1 CCS LOC91548 PLA2G6 CHRNA9 RBM15 PIK3CA SALL1 ZFP30 PTP4A1 DDX20 SGMS2 HSPG2 DSEL
MRPL55 CAMKK1 PIGP CRY2 LOC100510649 UBXN7 SLC10A3 PEF1 LONRF1 ARHGAP1 MEGF9 TEX264 SIRT5 QNG1 CFAP36 LOC285812 NOL11 FOXO6 PHF11 MTCL1 ANKRD13B YIPF5 ZBED5 CSNK1D HIPK1
MOCS3 PYGL RNF152 RPL28 TAF11 TRAPPC2L CES3 CCN2 CCDC59 MED13 B3GAT1-DT UQCR10 TSR1 SNAPC1 CYTH1 SLC12A2 EIF4ENIF1 SLC16A10 ACP2 ATP5F1E AVPI1 MFSD6 PFDN5 EXO5 LOC100506473
HINFP MRPL33 UCA1 YWHAH-AS1 LOC100630918 CEP78 CHST1 SLC31A1 UROD SPPL2A EMC3 IFT57 LOC100134259 LOC100507410 KIF13B LOC650293 STK36 ADCY9 ZNF572 RRP8 TFAM LOC100506343 NDUFS6 RPF1 SFRP4
STOML2 GSK3A AQP3 EED DYNC1LI2 PSMA2 KCNJ2 SDK2 COPB2 RFC4 MTMR9LP PAIP2B GALNT10 PPM1B PELO HPS1 SCUBE3 ADRA2C CACNA1G GPR3 INPPL1 CSPG4 TDRKH ZRSR2 CGGBP1
NKX2-2 RNF182 BDH2 ABHD17A MACIR LOC100996421 NINJ1 SLC35C1 GPRC5C FIGNL1 DUSP14 DTX2P1-UPK3BP1-PMS2P11 CYP2J2 FCHO2 DACT1 EEIG2 HSPA8 AASDHPPT ELAPOR1 MRLC2 SNRPE TRMT6 JAGN1 GPR75-ASB3 ZNF200
IL12A NAXD FUBP3 MRPS31 CASP8 TRMT44 FAIM KRT6B PRICKLE2 RBIS VWA8 PPP1R15A ERGIC1 RMDN2 COA8 ZBTB11 MTMR9 SLC60A2 CARD10 PLPP1 ATP5MJ RASL10A TTC29 CASP10 FBXO42
LARP6 SLC25A46 SLC25A1 SMIM3 MIR9-1HG DIP2A MECR MBOAT7 MED6 CERS2 ATP13A3 USP30 SUGT1 MEX3D TBP CYRIB PSMB9 SETMAR RAB7A SMIM19 EIF3M BMP2K KIF3B WASHC1 PM20D2
FRS3 SNTN ADAM17 LOC100505738 RARA TSPYL2 RECQL5 CMPK2 DHRS3 ATP5MG FHIP1B PPP1R7 RPS20 POLH KRR1 SERINC5 LOC389023 USB1 CCN3 ANKRD65 PLXNC1 GRHL3 RBM22 TRPA1 MDK
F11R RTL10 UBE2E1 KIAA0894 HNRNPA2B1 TIMM21 SCNM1 HMX2 DNAI3 GFOD3P YWHAEP7 SERINC2 FAM89B NEB NCOA4 CDC50A GDPD5 CCNE1 POC1B LOXL4 LINS1 NSUN5P2 GSDME LYPD1 SLC10A4
LOC729678 SFSWAP PIGF ARHGEF17 GLCCI1 RSPH4A INTS1 SSH1 NCOA1 C1orf74 PER1 PAQR8 LINC00520 CEL TCN2 PEG3-AS1 FBXO38 TSPAN12 RAP1B MPL FAM153A AMN RNF19B ADM2 GTF2F1
CD109 LCMT1 WIPF3 UNC119B COPS9 SOX9 USP34 APLP2 VAT1L AKAP17A EFTUD2 HARS1 LOC100506123 MORC2 CEBPB ZMAT3 POLQ CD58 HSPA14 PRR14 NFKBIE BTF3 SLC25A4 PIAS1 SOBP
OSGIN2 CST3 KRT34 TANGO2 PSMD6 KLHL25 LMAN2 ZNF557 EXOC8 SLC8B1 TRIM32 COX7A2 ELOF1 USP36 MED26 ZSCAN32 SLC16A1 FKBP15 SOCS7 AKR7A2 NAB1 ZNF222 SCLY RALGDS TAOK1
KLHL12 CTSLP8 TNFRSF21 TUBA4B CAPN5 MAPKAPK2 LOC284242 NPHP3 PITPNM1 RPL22 ZPR1 MEPCE MRPL39 SYNC ALG6 VPS39 SNHG9 FAM120AOS TUB TUBG1 PPM1E MGC39584 FAM185A NR4A1 2410015M20RIK
CD63 LDOC1 AGAP4 CEP104 ASL CEP164 PIGN ZNF468 DPY19L2 NDRG2 STK4 PCSK1N LINC00324 TNFRSF12A GSTP1 POLR2L UBXN2A IFT70B FOXN2 CITED1 SYNRG CPEB2 KATNB1 SNRPA1 WNT3
MTERF1 DGKH HK2 ZZEF1 RAD9A POLR2D BYSL HOXB3 INAVA CPSF2 ZNF500 PRKRA CCSAP MAST2 DCLRE1B CENPQ CSNK1E STYK1 SEPHS2 PARP11 SNAPC5 FBXO31 MRPL32 ABCG1 CYLD
KANSL2 MAP3K2 FADS1 VPS18 GATD1 ANKRD49 CCDC71L PRRC2B CYP27C1 B3GALT6 LOC158960 RAB43 RWDD2A DOHH TMEM128 BCL9L HSDL1 FOXF1 ACTL6A FKBP3 CYTH2 LRRC59 HOMER1 OAF ATP5MC3
ZNF331 DUSP5 DHX30 NDRG1 MRPS15 BCL3 ALDH7A1 ATP8B1 POGLUT2 PHF2P1 PLEKHA1 YPEL5 CCDC148 PAPLN CGRRF1 CHID1 SCML1 DUSP28 FASTKD5 KCTD13 SP4 SNAPIN NFATC3 ZNF672 PFKFB3
HNRNPA1P27 RRN3P3 NRG1 ELMOD2 CPSF1 RUSC1 PI4K2A MFAP1 SLC25A39 PRADC1 TAF10 SPON1 NHSL1 PAQR5 FGD1 UBASH3B NEMP1 FHOD1 COL11A2 CLCC1 ANAPC16 TBX15 PPP1R37 SPARCL1 ZNF561
NQO2 ELOB ADAM23 KCNK1 EXOSC4 HENMT1 CIRBP HES1 G6PC3 PPP3CB GHITM SLC22A17 AP1G2 WNT7A UPF1 EGR4 JAG2 FAM149A SRP68 LRRC46 NNMT MGC45800 S100A2 ZNF780B PSMD9
KCNK10 FBXW7 SNHG12 ZNF182 TRAPPC6B ESCO2 SAXO6 MAPK11 GPR149 LINC00242 CTNNBL1 SMIM13 TPBG AGO2 FLVCR1-DT STRBP PALB2 MAP2K3 MRM2 RETSAT CLTA PI4KAP1 MMP7 WDR47 BORCS5
LOC100507547 TNIP2 D630033O11RIK ELMOD3 PHETA1 WASF2 ZNF347 WWTR1 S100A10 FUT8-AS1 BCLAF3 TNFRSF11B GADD45A SIX1 SDE2 PRR3 SUPV3L1 DSCC1 PHKA1 PHC1 LOC653581 KLHL24 ADGRA3 ISCU SESN1
RPL10L OTP GSTZ1 ODF2 RAB39B CLIP2 IFT80 RPUSD2 PRDX4 TMEM68 RHOBTB1 ALG9 SMOC1 MAP3K7 NTAN1 TPCN1 BCAS2 PDLIM3 ESRRA SLC10A5 ERP44 KIAA0492 COPZ2 LAMTOR4 COQ8A
CLK2 KCTD2 ISCA1 PLLP NADK2 CROT MED15P9 CDIPT TRAPPC10 MEN1 PRKAR1A HCN4 GCLC KDM6A TMEM31 RAB29 ZNF75A TREML4 PML LIPT1 PLAT MRPL2 RPS27L EGR2 NHLH2
FGFR4 DOCK8-AS1 CCZ1B ATXN7 GPR37 TLCD4 LOC100507237 RANBP9 C1RL MAVS KLHL29 HSPBAP1 HMGB3 ALKBH6 DAAM1 ADCK2 PHF13 HPCAL1 CCDC63 HUNK TDG PSG4 TP53BP2 PRDX2 METTL22
CD82 TGFBRAP1 MIPEPP3 ECHDC3 ZFP472 HIRIP3 SERTAD1 GM2A SCAF4 PPP1R12B HSD17B7 SIRT1 SYNE1 TOP1 SUMF1 BAX RBM12B POLR2K TMSB10 FOLR1 GPAA1 ECE1 SNORA64 MPC2 ST18
RRP9 NKAIN4 HSPA1A TUBGCP6 GRTP1 LMO2 RHBDD2 USP33 CRNKL1 GLB1L ICAM4 RPL18 RYBP WDR43 FBRSL1 TAF1C PTAFR AI836003 SERPINB1 ACVR2A VRK1 SOAT1 LIFR LOC100505875 ANKRD20A5P
GXYLT1 FNDC3B SVIL ANGPTL2 KHDC4 KATNIP TTF2 ZMYND19 GALNT11 MRPS6 NTNG2 CFAP74 TMEM201 EPHA2 SUCLG1 SYAP1 SNAP29 GLS PEDS1-UBE2V1 ONECUT2 CHRNA3 ZNF614 SCAF11 LOC100288152 TMEM121B
ASAP3 RPS6KA1 YTHDC1 OR7E38P PIN4 TSEN54 MAPK9 SBDSP1 MACROH2A1 GADD45B GSTO1 NTPCR ABCC5 SARS1 PRAF2 PGAP1 BHLHE40 NBL1 TGM4 LOC440354 MID1IP1 UBE2QL1 STXBP1 TAB3 ARK2N
RDH5 RAB22A ASNSD1 TBC1D2 ZNF548 LOC728554 DNAH7 ZNF20 RASGEF1A NLRX1 RILPL1 SLC39A6 BIK LOC642361 LOC285835 EHD1 LOC100133920 RASGRF1 TXNDC9 RPS4X GFOD1 COL9A2 MTCH1 SKIL ATG4B
PLEKHH2 LOC100506377 DNASE1 RASL11B PTGR1 CSNK1G1 ZNF703 SENP6 DBH-AS1 ATP6AP2 GOLGA3 TMEM171 TMEM50A TUBB6 FAM53C KLHDC10 ETV3 EFHC1 DRD5 IDS NARF LPXN SLC66A3 LAMC1 TM2D3
AK2 SLC22A16 SH3BP4 BACH1 LOC92482 UCN MITF CREB3L1 SUCO BRIX1 LOC286052 P3H2 USP15 FAM3C ACADVL YY1 MLF2 MAP1LC3B MUTYH ZNF197 MRTFB ITM2A TSC22D3 SFN GLIDR
PLEKHF2 REV3L C14orf132 DCPH1 FAM169A RSRP1 HUWE1 NTAQ1 SCYL2 SHQ1 LRRC56 PTS LOC388780 SYNPO UBE2NL PLGLB2 SNRK PRKCH DNAJC18 TMEM41A CTNNAL1 UBR2 UBR3 TSPAN17 ING2
RAB33B WBP11 KCTD3 ATP5IF1 FHL3 ARHGEF28 SMOX SYF2 NUP210 TST RTL8C WSB1 LONP2 OGFRL1 TSNAX EML6 ZDHHC23 PPP1R21 PDRG1 GINS4 METTL25B ESS2 GCC1 TGFB3 TBC1D12
ATP5PD ARHGEF39 LOC100131096 UBA52 ATF3 DPP8 HLA-G KATNA1 SP110 POLR1D TMEM120B MUC19 MPLKIP NMD3 APPBP2 FAM53B KLC3 RPL37A YBX3 CCL3 ZRANB2 ZXDC EXOSC3 RFX5 NRDC
NAF1 LOC100216546 SPTSSA MCOLN1 TPM2 DENND10 TMEM190 ZHX3 PGBD2 TJP2 LOC442028 LOC201651 RDH14 NPY1R OAS3 RGS16 SLC36A1 RNF157-AS1 MOB3C COL4A1 DYRK3 ITPR1 GGPS1 SEC31A MKNK2
CD59 COL13A1 HLA-F PJA1 ZNF843 CTTNBP2NL RP11-298P3.3 SLC34A3 MMD IMP4 UQCRC1 EN2 PHC2 LOC493754 NID1 FEM1C PLXNB2 CXCL16 SIKE1 FAHD2A FAM199X TCIRG1 ACAD9 CSAD PIGL
SDF4 SOCS4 OAT IFT70A LNX2 PDE4DIP KANK3 ICA1L CSNK2B LENG1 SERPINB5 PYCR2 ZDHHC16 SERPINI1 LOC100131564 F12 LCAT CLK3 SMAD5 KDM3A MAK GRN ABRACL ZNF319 SH3TC1
PPAT BBIP1 RNF135 MAN2B1 FAM222A MINPP1 SLC52A2 EME2 ADGRG2 SOS2 SLC43A3 SLC67A2 B3GNT2 ARAP1 DCXR TMEM64 DERL2 LPAR5 GRP SEMA3F FGFR1OP2 NIPSNAP3B THRB RASEF DZANK1
CMC4 CDC14B PPARD CST4 RTN1 TSTD1 CHKB GNGT2 OS9 SGPP1 ZFTRAF1 LPAR2 SEPTIN8 SRD5A1 LSG1 GPHRA MRPL35 LRRC10B NEU1 KREMEN2 PSMC3IP LASP1 PLEKHH1 SLC26A11 AMIGO2
RAB3B ABCB9 IKBIP CREBL2 DYNC1I2 ZNHIT1 GUSBP1 TUBA4A OSBPL7 AB041803 TMEM115 SGSH COX5A DIS3 ADGRL1 ADM DTD2 EZHIP RAB24 RPS6KA5 FAM111A DNAJC6 FMC1 HGH1 HLA-H
PPY LDB1 UBR7 TFB1M BET1L MRPS16 OSBPL6 JPH1 SLC25A5 AQP12B FOXA2 CBLN2 SLC16A4 MAMLD1 AGPAT1 GSAP OPTN TENM4 LETM2 MRPS30 RPS11 ACAP2 PLEKHG3 ELAC2 MED28
SEZ6L2 FBXO22 CENPU SMCO4 IFT43 USP7 INPP1 C4B UBE2N TLR4 CCNK PARP12 METTL3 LSM11 NDUFAF8 ZFP90 WASH3P SERTAD4-AS1 CHMP1B ETV6 CXXC1 PGM2 SAA2 SLC49A4 TUG1
VPS13D EVI5 RIPOR1 FAM24B ANK1 SRSF8 CSRNP2 UBFD1 ITSN1 UNC13B AMIGO1 CHTF8 PTN PPP1R13L CACNA2D4 ZNF670 LOC100996424 HTRA3 CATSPERZ PSMD12 PCAT19 YRDC DUSP22 ZNRF4 LRRC8E
RAB11FIP2 TTC19 SNRPD2 LOC100289341 PGM5-AS1 IRAG1-AS1 NCEH1 MGC2889 SCG5 PSMD2 BLCAP LINC02249 BRD10 CIAO2B LUC7L IDH3B LOC100505606 RNF40 COMT VIPR1 NUDT19 H2AC19 C3orf62 CDC37L1 FANCA
IPO9 RPIA CLTB MRPS12 MIDN HYOU1 HLA-B LOC641776 A2M SRSF10 CUL9 CARD16 CEP95 SYNJ1 IER3 ANXA11 MED12L SAMM50 INPP4A NGF LOC100129104 DNMT3A CHMP4B LOC441528 AFG3L2
POTEM SLC25A36 PACS1 NR0B1 DPY19L3 CFAP119 SH3RF3-AS1 IGDCC4 DUSP11 DPCD MBLAC1 TMEM51 H2BC5 NSMCE3 LOC100507345 PRSS2 COX6B1 RRAD RPL12P1 CCNJ XAGE-4 LAMB2 SSR4 MOSPD1 GMNN
TMEM203 LPIN2 SRGAP3 LRATD1 DBR1 LOC153546 TENT5B UQCRQ TMBIM6 FASTKD1 PLXNA3 NKX2-5 RPSA S100A11 LCOR SDHAF2 LOC100653166 LOC402057 HEXIM1 CCNG2 FOXD2 ADAMTS2 SPIN2B HIVEP3 ARL8B
OVCA2 ZNF84 KCNF1 TBC1D9 S100PBP SLC37A3 MTO1 SF3B5 ARHGEF9 TRAF5 TMEM163 RTF1 IAH1 MAPK15 MAX BLZF1 ZFP36L1 DIMT1 SLC26A7 DDB2 GAA NAA30 ARF5 CCDC137 PLEKHO2
CHUK LRFN4 TPI1 LAMP1 LOC728142 STN1 DMAC1 DDOST FITM2 ELOVL4 MOXD1 NUMBL PNPO PSMD8 LOC541471 CNOT6 FA2H AGTRAP POM121 CD46 TAP2 NOLC1 BEX1 IGF1R NEK6
HAP1 IGFBP7 LOC100288778 GM97 POLR2A ZNF252P EIF3K EOLA2 TOB2 EPB41L4B LINC00339 RETREG2 THSD1 SP6 ATXN3 ZCCHC8 CNOT11 SUPT6H MYL10 NOTCH4 WASF1 SPART PSME4 TSC22D1 ANKRD13A
BACE1 BET1 ALOX5 ZNF440 PABIR3 ALDH2 TRPM6 CSMD3 C6orf120 SLC22A7 HDAC11 BBS9 NABP1 KAT2A LOC100505956 TMCC2 NIPAL4 PIDD1 RNPEP B3GAT3 CTSV CCDC14 ZBTB43 HAPSTR1 NAB2
AURKC TSPEAR-AS1 PPTC7 UBE2D3 COQ9 EME1 DVL3 CST5 RXYLT1 DRC5 ATG16L2 IFI27L1 SDHAP1 MTCL2 CDC42EP3 DOK5 ARHGAP25 BBS7 LOC100996255 SPANXA1 HSPA12A JPT1 TMEM44 PPP2R1B NUDT22
GOLGA6L9 HEXIM2 AFF4 ZNF767P HMOX1 MAPK1IP1L MTFR1L SYNE3 MED4 TMEM154 BCL10 SLC2A1 DHDH RERG KLHL28 NOP16 RAP2B POU2F2 MANBA CLDN15 LOC338758 LOC727916 CALR TIMM8A SEPTIN3
ARL17A RC3H2 ZNF844 CIAO1 HEBP1 SENP5 FXYD3 ARFGAP3 C7orf57 RPP25L RHBDL3 ABHD15 ZNF665 LOC100129122 PDE6A ZNG1A ITGA7 RP6-213H19.1 MFGE8 LOC646509 LOC100288109 NOM1 ANKRD13D SCOC PCGF5
RPS27 SLC20A1 ZNF304 FAM181B RET STAMBP ZNF211 ITK ATG101 MAP3K6 ZFAND6 NFU1 SLC41A1 TRAFD1 LOC284926 RNF139 KCTD1 LINC01000 RFC5 TLR3 MOB1A BBC3 PLCD1 DHX37 KRABD3
PPP2CB NKX3-2 TOGARAM1 ENO3 MYCT1 LYST ACSL4 BROX DDX31 PRKCD NFIL3 ORAI1 SYCE1L DHX38 ZBED8L CORO2B GNG4 LOC284080 CDIP1 IRF3 GABARAPL2 FCHSD2 MAGEH1 TMA7 LOC100128822
CHCHD2 DNAJC25 PURG ZNF267 TRMT10C DHRS4L2 METTL8 ZNF79 TRIM3 MRAP2 LOC100506451 EGLN3 FSAF1 ZBTB38 LOC100130476 CYP7B1 PPHLN1 ZNF451 TMEM179B C18orf32 LOC642533 PMM1 UGGT2 SLAMF7 PLCG2
PLA2G4B SNORD104 MAB21L3 ANTXR1 NOC2L RLIM CYGB RMI2 RHOC CSNK1G2 SLC25A24 MAML1 MDFI FGFR3 PRRG1 ZNF777 KIZ ZNF280A PPP2R3B NMNAT2 OGFOD1 MCM8 ATP5PF WDR26 FLCN
PRDX5 NDUFAF1 ATP6V1G1 THAP10 PHACTR3 PDHB NMT2 SHANK3 SNX11 SERPINA3 RIOK3 KIAA1191 PGAP6 TCEAL1 CREB5 RMND5A APRT LRPAP1 HAGH NBPF10 DBT LINC00294 HEPACAM SEMA3G RNF103
MOSPD2 LOC100272217 TRAF6 RNPS1 RPL26 RNASET2 DORIP1 PDCD6IP AAMP MAP3K3 ATP6V1D PAQR6 TSGA10 PPP1R12C DNAJB5 DEPDC5 NGRN AP4E1 ALDH4A1 SNAI2 RBPJ PAAF1 FGFR1 MAPRE1 SPRYD7
SERPINB8 ASPA DIRAS3 ARFGAP1 PPP1R18 ABHD11 EPS8 RPL27 CREM LEMD3 MDH2 ACOT8 RPS10 CELF1 SNHG11 LRRC41 PPP2CA RABAC1 OGA CYB5R1 HMGCL UBB SLC44A5 ZNF354A TMEM117
COG4 GZF1 LOC100506130 CNIH4 PLPP6 NPL ZFC3H1 MAP6D1 ZNF630 SPOCK3 EFCAB14 MAPDA RTL6 CEP68 PRDM4 MTRF1L GPKOW TEFM HES6 COPE SCAF8 RNF114 FAM13C ZFP12 CHST12
SLC25A38 LHX3 SLC12A4 MOSMO MRPL10 TCAG7.1314 SLC8A3 ADGRA2 H2AJ PIGH LAPTM5 FKBP1A SLAIN2 ZFP212 DOLK STRADA LRRC47 EMILIN2 MAGEL2 MICAL2 ELF2 URB1-DT UHRF2 PTCD1 NOL4L
KCNB1 FLJ16779 SLC35B1 ASCC3 MIB2 RFX1 CD81 C4orf54 SEC24A CEP170B ATXN1L U2AF1 TYMSOS ZFP69 UQCC1 ETV4 HRCT1 ATP1A1 FAM107B ZNF707 LAMP2 LOC284861 GYG1 PCNA SLC26A6
CCDC8 INKA2 ANKRD37 SERINC1 CERS6 CDC37 HIF1A RAB3GAP2 YWHAG MRC2 FOXO1 INPP5J NODAL GPS2 CALCOCO1 DCAF12 EDNRA GALNT5 BDNF GATAD1 YAP1 CCP110 RAB20 ST3GAL3 WHRN
TSG101 EPM2AIP1 FURIN CHPF LNPK CLCN7 ATP6V0C OST4 NCS1 DHRS11 CDK5RAP3 DDX21 CRACDL JMJD8 LOC100132999 CLDN1 LARP1B GPATCH4 ZNF394 SUGP1 DPM3 DISP2 BORCS6 TMEM243 ARPC2
BRPF3 PRNP GBA1 CD55 NAA50 STYX RPGR FNDC5 NPTN MYORG IMPDH2 SLC25A28 KIRREL1 FTH1 CNNM3 ACBD3 NAGS FLNC BTN2A1 CHKA COL21A1 NSF ITM2C NIFK TAX1BP1
VWCE UBE2T BORCS7 CRISPLD2 RBM15B YTHDF2 PROCR CCT6A2P PURB ETS1 MICALL1 ZFAND5 RPL10P10 ACTR8 WNT5B LOC26010 UQCRFS1 ACAA1 CHMP4C FRAT1 PPIF QSOX2 ZNF281 LOC100507005 PIGZ
COQ10B B3GNT3 UBA1 PIM3 DDX24 NPIPB15 CLEC18C MSI2 RNF166 TMEM184C HS6ST1 BBS2 PPIG PRKAB2 SRPX PRMT7 DUSP10 VPS29 ST3GAL6 FN1 JAG1 KRT7 ARPC5L RNF6 SQSTM1
JMJD4 WDR73 CIMAP3 WDR45 MCC WDR82 KLF11 GM600 CRY1 BCL2L11 ZNF350 WNK4 THUMPD3 KCNG3 CSNK1A1 PXK POLR1H HSCB LOC151760 B4GALT4 HIP1R ARID4B NOSIP LOC100289297 TIMP2
RBFOX3 TRIM68 KHDRBS3 RNH1 ARRDC4 KCNJ5-AS1 TMEM74B RBBP6 TK1 ZNF554 METTL9 GRAMD4 SLC29A4 TARBP1 MATN1-AS1 RAB40C LOC100289361 RGL1 ZNF83 KBTBD7 RP2 5730507C01RIK RAB32 LACTB2 BICD2
MUC12 ANKRD10 GPC4 TRIM24 UBIAD1 ITGB5 CCN4 PAG1 ADRB2 NEU4 MICA NBPF4 GPN2 TMIE PPP2R5A ARRDC2 DCUN1D4 PSAP FIBCD1 COL5A1 ZUP1 EPHB2 BBX PLCL2 SLC30A1
SH3BGRL2 NDUFA13 FEM1B CYFIP2 HELZ2 ZBTB48 SIRT7 DUXAP10 MAP3K1 VAPB DYNLL2 PPIC BEND3 IFFO2 SLC33A2 ZNF354B PKNOX1 TRPV1 OTULIN GFPT2 USP53 BDP1 ITGAV NPC2 NUFIP2
RYR1 CLDND1 SELENOM MRPL53 STXBP3 ERCC6L2-AS1 ITFG1 PSMB7 FOS SLC4A1AP PRR5 HSPA4 LACC1 EPB41L5 F2RL2 GPR119 RC3H1 SRP19 NUDT18 CPSF4 EMC1 ZNF641 ZNF682 ZNF33A PLXNA1
TMT1A LY6K RAD52 CHST11 RBM34 H2-M10.5 RASSF4 C1orf56 DOK4 VDR NFATC1 LOC280665 TGIF2 CCDC50 ZNF114 SPTLC1 NTMT1 COX11 PLK3 PISD CEMIP2 ACOT1 MIR1915HG TRIP6 TMEM100
RELT GCH1 RAE1 RIBC1 DEPDC7 SLC25A27 NECTIN1 CCNT2 HRAS PDHA1 TM7SF3 SCO1 PHF10 LAPTM4A FANCE VPS37A BFSP1 PADI3 SPECC1L TMEM52 CASP7 CDC6 GAS7 TECR UBE4A
RP3-377H14.5 FAXC FKBP5 NOMO3 ASAH2B MROH6 CAMK2N2 EIF5 HS1BP3 FERRY3 STIM1 IKBKB PKMYT1 ZC3H7B FZD6 CLASRP PRPSAP2 ACVR1 DSTN CTHRC1 NBPF1 IL17RD KLF5 RASSF9 AKAP1
CEBPA HEXA RPS3A PAQR7 ZNF823 PDE3A ATP5MK GSTT2 MAD1L1 TRIM4 SBF1 TERF2IP CARNS1 CCNL2 C1orf122 BZW1 ZNF410 RAB2B FAM219A CTNNBIP1 AGPAT2 BECN1 MEST GTPBP4 SDR42E1
LOC100101267 KCNQ1OT1 HPX TMEM107 MICALL2 APAF1 NFE2L1 INTU HERC4 WDR11 RLIG1 MARCHF8 ISY1 PABPC1L RAB9B GFM2 CAVIN2 ARIH2 RALGAPB GOLPH3L PIK3R1 NINJ2 EML2 PNMA1 COL20A1
LNPEP EGR1 MAP3K11 HACE1 AP2A1 ASF1B TRIML2 CA13 GRAMD2A B3GNT5 HS3ST6 SAR1A LAMB1 UBL5 NLK LOC100289098 LZTS2 GRIN2C ASCC1 FBXO9 CETN3 STK35 MYCBP RIGI PI4K2B
NFYB CDO1 LOC100506858 COX6C ERAP2 BCAM CSRP2 MAEA NOL7 HYCC1 TMEM120A HDAC4 IL32 RAB21 SNRNP200 EPOR ZNF274 FAM76A OGFOD2 ZNF747 PLXDC1 LSM1 MAEL PTRH2 TOR2A
PPM1K DYNLT3 VIM SAMD8 CYP4F2 ALAS1 TAP1 GPRC5A BCL2L1 HBP1 MESD UCHL3 GNG11 COX7C ORC4 WIPI1 EZH2 LOC692247 MRPS18C CHRM2 HCCS GLIS3 KIF1B SDCBP2-AS1 ATP6V1C1
CCDC3 RABEP1 RASSF7 BTG1 IL17RB IL33R WNT4 WDSUB1 SDCBP BRD2 PANK2 TOM1 PPIL3 MARCHF2 PDZRN3 AKR1B10 SLC61A1 SLC25A17 CSGALNACT2 CMTR2 DR1 TBPL1 RPL41 PREPL MIMS2
NAP1L5 TPMT RAD51C TMEM167A ACAD8 AXIN2 GAPDHP62 TMEM38A PSMB2 RPL38 KCTD5 DNASE1L1 ARL14 SLC5A9 PSME3IP1 MEAK7 ZNF621 SCAND1 BIN3 PDE12 LOC100287275 SNRNP27 PRPF38B BICD1 FABP5
EPHB4 GOLGA2P5 GOSR1 HMGXB3 GAS2L1 CSTB E430025E21RIK RNFT1 ORAI3 GAST LOC646762 TXN BAMBI KDM5C SUB1 TCEAL8 RAB1A RND3 FAM27E3 SLC5A3 IFT27 APOL2 ZNF818P CFAP20 KLHL20
ABCA1 SYTL5 PPIP5K2 PAXIP1 CENPBD1P SLC35F5 ASH2L UBE2Q1 KRT17 INTS15 GNE OSCP1 UNC119 KLHDC7A FBXL3 FLVCR1 MLEC MUL1 FEZ2 PI4KB SNTB2 NRG2 SEL1L3 LOC100216479 SNW1
DNMBP WNT9A AP1B1 GPR153 THAP7 PIGT SPSB1 BRPF1 EZH1 LINGO1 NPR2 LOC400099 DNAJA1 TMEM9B MAFK DNTTIP2 TCTN3 SLC66A1 DCP1B ITPRIP NDEL1 MXD4 LINC00184 RFTN1 AUNIP
ITPA PSMB3 SNAI1 ABCA3 DNAJC8 S100A6 FAM78A ZNF622 MPHOSPH8 BEX4 SLC7A6 LSM3 LOC220594 SLC38A2 NEDD8 S1PR4 DHTKD1 ZNF333 AKIRIN2 EMX2 MAGEE1 DIPK2A TMEM40 NSD1 GSE1
RPE SH2B3 LAMB3 RELL1 TGFB1 FUCA1 E2F3 TNNC1 ELOVL1 RPL24 USP38 PTDSS2 CWC15 PACS2 HADHA GLA C12orf76 EBAG9 KBTBD6 SELPLG IPO7 SIM2 DLGAP4 TIMM17A EID2
SYNPR MRPL44 CAMTA1 GAL3ST4 DPP9 KCNMB4 ATG4D RNF122 OPHN1 A4GNT RPLP2 CDKN1A MRPL20 ISM1 HYMAI ZNF470 SLFN12 CD163L1 LRFN5 CYCS ZNF473CR ITGA6 MTX1 ADAMTS5 VPS37B
PEX16 EBF3 AKAP12 FNTB HAUS5 LRRC73 HOXD1 MTFMT RD3 PLAUR ADPRM OR7E19P CGB7 ANKRD20A8P LOC100131053 FAM161B LOC729806 UBE2D1 RAB23 C1GALT1 TPCN2 GOSR2 IFNGR2 SIX2 PDGFB
SACK1D GLS2 DLL4 ZSWIM8 B4GALNT1 RPS5 TMEM87B SEMA4B TMEM198 DYNLL1 CCDC186 ZNF830 ATF5 CRLS1 ZNHIT3 ARF3 ATG2B SS18L2 CIAO2A NKIRAS1 ABHD17C ITM2B GARRE1 FNIP2 BMAL1
PCSK5 VPS50 NDUFB2 PURPL FBLN7 RMI1 CRHR1 ZNF778 CCDC43 C1orf35 PGRMC1 TNFRSF1A KRT18P4 6330549D23RIK BAIAP2 OLFM1 PDLIM4 KRIT1 SLC25A32 ARMC10 SNHG10 HOXA11-AS DLG1 ZNF408 TTPAL
VEGFA ZFAND2A MGC20647 DRAXIN VPS37D LOC653602 LRATD2 PTPRU MORC4 PHACTR1 TBX3 TEX9 COX17 DGCR8 MYO1E TXNDC15 POLR3E LOC100506791 WDR75 CCNL1 KISS1 SLC40A1 LRP12 GIT2 CIZ1
ADCYAP1R1 LMNA TSPAN6 ZMYM5 MFHAS1 REEP5 HERPUD2 PMS2CL HOTAIRM1 C16orf46 NLRP1 PABIR2 SPSB3 RPL13AP5 PCDH7 DSE SURF4 HECA MRPL16 RPL32P3 CDK1 PTGER2 DKFZP434J0226 PEPD UTP23
PDE2A CITED2 LGALS1 FZD8 DTX2 NSG1 GNAT3 PANK1 UBE2B CBFB ESM1 PCED1A NAA38 CD274 GARIN5A GMPR2 G3BP2 TSC22D4 COL6A3 COMMD4 RNASEK ARPC1B PPM1J MLX SLC50A1
DLL1 ADAT1 LITAF AP1S2 AKAP11 TRIM11 CDC42SE1 REST PREB HABP4 IFI6 COL18A1 TAF7 C3orf52 TMEM63A RTRAF CDK17 MRPL58 PLAU SURF1 COPRS NDUFA10 PARD6B PHACTR4 ATP2A2
TCEAL3 EPAS1 TEKT4P2 MARVELD1 COX6A1 MAB21L1 CCDC51 GGA1 NOS1 GGA3 NSUN5P1 LOC100507286 GCOM1 OTUD4 TRPC3 TRIM5 NAPB SLIT2 AKAP8L PSMB4 DSTYK TKT GABRA2 GID8 DNAJB6
GEN1 BSDC1 USP46 ZBTB10 ROPN1L DAGLA ATRN MLXIP TMX1 MYSM1 ENTPD3 LGALS8 CASP6 RGCC PIGW RIMS2 RCL1 PARD6G GRM2 ARHGEF3 GGT1 LOC728769 FAM171B SDC4 EIF2B4
RBM24 GAPVD1 STK17A LHX2 NEFL LRRC19 RWDD3 HBA2 BBS4 TRAPPC6A JUN IL6 RGL2 IRAK2 VAMP4 GSN DNAJA2 MAPKBP1 RPL13A C9orf40 TUBB4B BRAP CBX4 CYB561D2 GFOD2
SEPTIN5 LOC389834 FASTKD2 TIMM23 NAGA ZNF846 SERINC3 FBXW9 ATP13A1 FAM27B MDFIC PLOD3 WASHC2C RPL8 DPYSL4 FLJ45445 HTRA1 CTSA DHRS4-AS1 MKRN1 HOXD8 KMT2D GLRX ADPGK FBXO8
ZNF600 SLC46A1 BAG1 COL6A1 SIDT2 YPEL3 C5orf22 UBR1 SF3B6 ANKRD46 NSL1 EBI3 CXCR2 DOCK8 ATP6V1F EPHB6 GTF3C4 LOC100288656 TLNRD1 ABCD4 EIF2S1 ADAMTS20 RSBN1 CLCF1 FLT1
GGA2 TMOD3 TRABD C18ORF21 LOC100506718 ABCG4 FAM32A LOC100507197 JAK1 ERP29 SDCBP2 SLC16A3 SLC22A15 GLT8D1 CYRIA GFM1 MINDY3 UBA2 CMTM4 GTF2B CIBAR1 BTG3 SV2B SDR16C5 PITRM1
RBM5 FADS3 MAP3K21 RNF113A SERTAD4 APP LOC100506295 DUSP2 NFATC2 CTTN AACSP1 MMUT ATP5MF DNAJC16 SLC4A5 PHKG2 CTPS1 TNFAIP3 N4BP1 WIF1 INTS6 TRIM38 KIAA0930 ZNF404 GTF2H2C_2
GDF15 MGAT1 ZFYVE19 DPM1 HYPK SGCB SNX21 ADRM1 FBXO3 TTC13 TRIAP1 CORO1B SYVN1 TIMP3 STOML1 ZCCHC17 ID2 HOXA10 FXR2 ANKRD29 NDUFB1 MEGF6 SPICE1 CREG1 TAX1BP3
SPSB2 TAF5 DAPP1 CSNK2A2 GK CHST14 GPR137B PTTG3P SYTL1 RIC8B ZNF57 CNEP1R1 DEFB1 LOC400684 NMRK1 GLB1 ATP1B1 TGDS MAPK7 ZNF627 YTHDF1 GPR155 LINC00674 PKM EPDR1
SYPL2 SLC39A10 RBM4 EIF4A3 KIAA1671
